Gene list: Fedratinib (hydrochloride hydrate)_J82
Species: Homo sapiens
Database: Harmonizome dataset Tahoe Therapeutics Tahoe 100M Perturbation Atlas
Description: Fedratinib (hydrochloride hydrate) perturbation in J82 cell line (Tahoe Therapeutics)
Set type: drug perturbation
Association: gene-drug perturbation associations by differential expression of gene following drug perturbation
Measurement: gene expression by RNA-seq

Increased expression (100):
- SERPINE1 (serpin family E member 1)
- PLOD2 (procollagen-lysine,2-oxoglutarate 5-dioxygenase 2)
- ATP13A3 (ATPase 13A3)
- ZNF841 (zinc finger protein 841)
- MYH9 (myosin heavy chain 9)
- GBE1 (1,4-alpha-glucan branching enzyme 1)
- PALM2AKAP2 (PALM2 and AKAP2 fusion)
- TRIO (trio Rho guanine nucleotide exchange factor)
- UBA6 (ubiquitin like modifier activating enzyme 6)
- SDC4 (syndecan 4)
- HSP90B1 (heat shock protein 90 beta family member 1)
- ETS1 (ETS proto-oncogene 1, transcription factor)
- IGFBP3 (insulin like growth factor binding protein 3)
- PICALM (phosphatidylinositol binding clathrin assembly protein)
- FLNB (filamin B)
- AKAP12 (A-kinase anchoring protein 12)
- CANX (calnexin)
- P4HB (prolyl 4-hydroxylase subunit beta)
- PABPC1 (poly(A) binding protein cytoplasmic 1)
- ANXA1 (annexin A1)
- TPM3 (tropomyosin 3)
- FN1 (fibronectin 1)
- DTNA (dystrobrevin alpha)
- ARRDC3 (arrestin domain containing 3)
- SMAD3 (SMAD family member 3)
- MSN (moesin)
- UGCG (UDP-glucose ceramide glucosyltransferase)
- NDRG1 (N-myc downstream regulated 1)
- AKT3 (AKT serine/threonine kinase 3)
- ABCA1 (ATP binding cassette subfamily A member 1)
- KDM2A (lysine demethylase 2A)
- CCNL1 (cyclin L1)
- NAV2 (neuron navigator 2)
- ACTG1 (actin gamma 1)
- ITCH (itchy E3 ubiquitin protein ligase)
- LOX (lysyl oxidase)
- ERBIN (erbb2 interacting protein)
- BZW1 (basic leucine zipper and W2 domains 1)
- LIMCH1 (LIM and calponin homology domains 1)
- FNIP1 (folliculin interacting protein 1)
- SMURF2 (SMAD specific E3 ubiquitin protein ligase 2)
- PCBP2 (poly(rC) binding protein 2)
- FNDC3B (fibronectin type III domain containing 3B)
- COL5A1 (collagen type V alpha 1 chain)
- CD44 (CD44 molecule (IN blood group))
- ADAM9 (ADAM metallopeptidase domain 9)
- AHNAK (AHNAK nucleoprotein)
- FAR1 (fatty acyl-CoA reductase 1)
- NUP58 (nucleoporin 58)
- CLIC4 (CLIC family member 4)
- KPNA4 (karyopherin subunit alpha 4)
- POTEF (POTE ankyrin domain family member F)
- PPP1R15A (protein phosphatase 1 regulatory subunit 15A)
- GLS2 (glutaminase 2)
- SEC23A (SEC23 homolog A, COPII component)
- ADARB1 (adenosine deaminase RNA specific B1)
- UBXN7 (UBX domain protein 7)
- SLC2A3 (solute carrier family 2 member 3)
- ABL1 (ABL proto-oncogene 1, non-receptor tyrosine kinase)
- TMEM41B (transmembrane protein 41B)
- PJA2 (praja ring finger ubiquitin ligase 2)
- DYNC1H1 (dynein cytoplasmic 1 heavy chain 1)
- HUWE1 (HECT, UBA and WWE domain containing E3 ubiquitin protein ligase 1)
- PTPN14 (protein tyrosine phosphatase non-receptor type 14)
- HSP90AB1 (heat shock protein 90 alpha family class B member 1)
- TMSB4X (thymosin beta 4 X-linked)
- PHACTR1 (phosphatase and actin regulator 1)
- CTNNA1 (catenin alpha 1)
- RASA2 (RAS p21 protein activator 2)
- EIF4A2 (eukaryotic translation initiation factor 4A2)
- GNAI3 (G protein subunit alpha i3)
- NCOR2 (nuclear receptor corepressor 2)
- UAP1 (UDP-N-acetylglucosamine pyrophosphorylase 1)
- EGFR (epidermal growth factor receptor)
- DST (dystonin)
- MARCHF6 (membrane associated ring-CH-type finger 6)
- PFKFB3 (6-phosphofructo-2-kinase/fructose-2,6-biphosphatase 3)
- PDE10A (phosphodiesterase 10A)
- FAM120A (family with sequence similarity 120 member A)
- SRP54 (signal recognition particle 54)
- SUCO (SUN domain containing ossification factor)
- ARF4 (ARF GTPase 4)
- TNFAIP3 (TNF alpha induced protein 3)
- SEPTIN9 (septin 9)
- PLPP6 (phospholipid phosphatase 6)
- WWTR1 (WW domain containing transcription regulator 1)
- LAMC1 (laminin subunit gamma 1)
- ELL2 (elongation factor for RNA polymerase II 2)
- LDHA (lactate dehydrogenase A)
- VEGFA (vascular endothelial growth factor A)
- GOLGA2 (golgin A2)
- HPS3 (HPS3 biogenesis of lysosomal organelles complex 2 subunit 1)
- SEC61A1 (SEC61 translocon subunit alpha 1)
- CXCL8 (C-X-C motif chemokine ligand 8)
- SF3B1 (splicing factor 3b subunit 1)
- CALU (calumenin)
- IQGAP1 (IQ motif containing GTPase activating protein 1)
- AFF4 (ALF transcription elongation factor 4)
- VMP1 (vacuole membrane protein 1)
- STK4 (serine/threonine kinase 4)

Decreased expression (100):
FTL GAPDH HLA-B MT2A RPS6 MARCKS RPL35A TMSB10 HSP90AA1 TPT1 FTH1 HMGB1 RPLP2 S100A10 TXNRD1 HSPA5 DEK PTMA RPL12 RPS8 YWHAB RPLP1 IFITM3 RPL35 RPL23
NUCKS1 KRT7 TUBB RPS24 PFN1 PLCB4 IFI6 GNAS RPS19 RPS3 VIM RPS13 RPL28 RPL34 S100A6 RPL37 NALF1 IER3 HSPD1 PKM RPL37A RPL26 TPM1 TUBB4B RPS20
RPL8 GLIS3 RPS16 RPL32 RPS21 RPL36A ANXA2 DNAJA1 RPL7A TPI1 RPL36 YBX1 RPL11 RHOBTB3 RPL27A PSMA7 HSPH1 EIF5B RPS25 CTSD IFI27 PPDPF RPL18 RPS12 DYNLRB1
SERF2 CAVIN1 IFITM1 RACK1 LMNA NOP58 RPS17 RPL31 S100A9 PNRC1 DIAPH3 RPL30 UBB MAP1B RPS27 S100A11 KRT18 RRBP1 SEPTIN7 RPL19 PARD3B CHD4 TKT SEC61G PRDX1
